# celastrol-887

Organism: Homo sapiens
Source: Harmonizome dataset CMAP Signatures of Differentially Expressed Genes for Small Molecules
Set type: small molecule perturbation
Association: gene-small molecule associations by differential expression of gene following small molecule perturbation
Measurement: gene expression by microarray

Increased expression (99):
ABHD4 ADCY7 ADM AKR1C1 AKR1C2 AKR1C3 ATF3 BHLHE40 BHLHE41 CACYBP CBX4 CCDC186 CCN2 CDKN1A CGA CHAC1 CHST11 CLK1 CSRP2 DDIT3 DDIT4 DNAJA1 DNAJA4 DNAJB1 DNAJB4
DNAJB9 DUSP1 DUSP5 DUSP6 EGR1 ENGASE ETV5 F12 FBXL14 FOS FOSL1 FOXJ3 GADD45A GEM HERPUD1 HMOX1 HOXC13 HSPA1L HSPA4L HSPA6 HSPH1 ID1 ID3 ID4 IER5
INHBE JMJD6 KIAA0513 KLHL24 KRT17 LARP6 MAFB MAFF MAFG MAP1B MDM2 MIR22HG MRPL18 N4BP2L2 NEAT1 NFIL3 NR3C1 NR4A1 NR4A2 NUPR1 OSGIN1 P4HA2 PGF PKNOX1 PLAC1
PMAIP1 PPM1E PPP1R15A RFPL2 RFPL3 RGS2 SERPINH1 SH3BGR SIK1 SLC1A4 SLC7A11 SNAI2 SYNE3 TES TNFRSF10B TSPYL2 TUFT1 ULBP2 USPL1 VEGFA ZFP36 ZNF432 ZNF442 ZNF473

Decreased expression (100):
PPIP5K1 A4GALT RBM41 TMEM183A FOXC1 AKAP12 TMEM164 RAD54L ZMAT3 NDST2 WDR6 GLCE VASH1 RIOX1 SP140L TRAPPC13 MATK ETAA1 RIPPLY3 TXNIP EFHC1 DNA2 CAMTA1 SLC61A1 DTL
RAB5B GEMIN6 AKT1 PRR15L ZBED5 CCNE2 CYP1A1 RBL1 HPS6 H2BC7 SPANXC SALL2 MCMBP ZNF675 TMEM109 SLC9A2 CTSD LINC00115 ADCY6 MAPKAP1 GTF2H2B IFT140 LGR4 RTL10 CISH
KLHL27 DBR1 H2BC9 SLC35F5 TARS2 HTR1E ERCC6L SPIDR SUOX KRT15 RAPGEF6 ADGRA3 RHOB ZNF226 CERK B3GNT1 FCHSD2 WDR44 P2RY2 HLA-DRB1 UTP20 AP5S1 FAM111A SYNJ2BP SCAMP3
POP1 POLR1G APIP GPR19 PIM2 INSIG2 S100A6 SLC41A3 BTBD2 NDUFA3 MRNIP MTARC1 BPHL COX16 TMEM168 PLEKHA1 GATA4 RECQL4 RCBTB1 NLK NPY1R MAPK12 TRPS1 HELLS RABGEF1
